Bcl11b Up-Regulated Genes In Mouse Striatal Cells GSE31096
Mus musculus, Enrichr library HDSigDB Mouse 2021

Study: GSE31096
Set type: gene signatures collected for Huntington's disease research
Resource: https://www.hdinhd.org/

Genes (55):
- Adamts18 (ADAM metallopeptidase with thrombospondin type 1 motif 18)
- Apobec1 (apolipoprotein B mRNA editing enzyme, catalytic polypeptide 1)
- Arpp21 (cyclic AMP-regulated phosphoprotein, 21)
- Atf3 (activating transcription factor 3)
- Cbs (cystathionine beta-synthase)
- Ccl4 (C-C motif chemokine ligand 4)
- Ccno (cyclin O)
- Cdkn1a (cyclin dependent kinase inhibitor 1A)
- Ch25h (cholesterol 25-hydroxylase)
- Chchd2 (coiled-coil-helix-coiled-coil-helix domain containing 2)
- Clic6 (chloride intracellular channel 6)
- Cpz (carboxypeptidase Z)
- Cxcl10 (C-X-C motif chemokine ligand 10)
- Dcn (decorin)
- Ednra (endothelin receptor type A)
- Fam180a (family with sequence similarity 180, member A)
- Fam76a (family with sequence similarity 76, member A)
- Fas (Fas cell surface death receptor)
- Fos (Fos proto-oncogene, AP-1 transcription factor subunit)
- Fst (follistatin)
- Gbp2b (guanylate binding protein 2b)
- Gjb2 (gap junction protein, beta 2)
- Got1l1 (glutamic-oxaloacetic transaminase 1-like 1)
- Grhl2 (grainyhead like transcription factor 2)
- H2bc18 (H2B clustered histone 18)
- Il6 (interleukin 6)
- Ina (internexin neuronal intermediate filament protein, alpha)
- Klrd1 (killer cell lectin-like receptor, subfamily D, member 1)
- Lce1g (late cornified envelope 1G)
- Lce3c (late cornified envelope 3C)
- Lpin1 (lipin 1)
- Maff (Maf bZIP transcription factor F)
- Mmp13 (matrix metallopeptidase 13)
- Ms4a10 (membrane-spanning 4-domains, subfamily A, member 10)
- Mx2 (MX dynamin-like GTPase 2)
- P2rx7 (purinergic receptor P2X, ligand-gated ion channel, 7)
- Pitx2 (paired-like homeodomain transcription factor 2)
- Ptprd (protein tyrosine phosphatase receptor type D)
- Ptx3 (pentraxin related gene)
- Rbfox1 (RNA binding protein, fox-1 homolog (C. elegans) 1)
- Rbm47 (RNA binding motif protein 47)
- Rbp7 (retinol binding protein 7, cellular)
- Rgcc (regulator of cell cycle)
- Rgs4 (regulator of G-protein signaling 4)
- Robo1 (roundabout guidance receptor 1)
- Samd9l (sterile alpha motif domain containing 9-like)
- Scn3b (sodium channel, voltage-gated, type III, beta)
- Serpinb2 (serine (or cysteine) peptidase inhibitor, clade B, member 2)
- Slc17a8 (solute carrier family 17 (sodium-dependent inorganic phosphate cotransporter), member 8)
- Sult4a1 (sulfotransferase family 4A, member 1)
- Svop (SV2 related protein)
- Tek (TEK receptor tyrosine kinase)
- Trpm6 (transient receptor potential cation channel, subfamily M, member 6)
- Usp18 (ubiquitin specific peptidase 18)
- Vgf (VGF nerve growth factor inducible)
